# CPC004 PC3 24H-sirolimus-10.0

Organism: Homo sapiens
Source: Enrichr library LINCS L1000 Chem Pert
Set type: genes differentially expressed after treatment with a drug or compound
Resource: https://clue.io/

Up-regulated or higher (36):
ARHGAP12, EHD1, PTGDR, ATP2A3, ETF1, EIF3A, APOOL, PMPCA, RPAIN, NPBWR2, FBXO24, ST3GAL6, PKP3, CCND2, DTNA, TG, BCAP29, USP29, RPL28, ANK2, ITGB3, APOE, SPACA9, BTF3P11, CTSL,
PNLIPRP2, RARB, C2CD5, COCH, CLN5, NR2F6, ITGA2, B3GALT1, CEP104, DUSP1, ATP8A1

Down-regulated or lower (21):
- ATF1 (activating transcription factor 1)
- BBS4 (Bardet-Biedl syndrome 4)
- C2CD2 (C2 calcium dependent domain containing 2)
- C8A (complement C8 alpha chain)
- CARMIL1 (capping protein regulator and myosin 1 linker 1)
- CD86 (CD86 molecule)
- CDC16 (cell division cycle 16)
- CHRNA3 (cholinergic receptor nicotinic alpha 3 subunit)
- CHRNA4 (cholinergic receptor nicotinic alpha 4 subunit)
- CNOT4 (CCR4-NOT transcription complex subunit 4)
- CR2 (complement C3d receptor 2)
- DDX5 (DEAD-box helicase 5)
- DSP (desmoplakin)
- ELK4 (ETS transcription factor ELK4)
- FGF18 (fibroblast growth factor 18)
- GRAMD4 (GRAM domain containing 4)
- H2AC4 (H2A clustered histone 4)
- HMGCS1 (3-hydroxy-3-methylglutaryl-CoA synthase 1)
- HNRNPH3 (heterogeneous nuclear ribonucleoprotein H3)
- STAT5B (signal transducer and activator of transcription 5B)
- WASF3 (WASP family member 3)
